# CPC013 A549 6H-hy-50940-10.0

Organism: Homo sapiens
Source: Enrichr library LINCS L1000 Chem Pert
Set type: genes differentially expressed after treatment with a drug or compound
Resource: https://clue.io/

Up-regulated or higher (75):
- ACSF2 (acyl-CoA synthetase family member 2)
- ADCY9 (adenylate cyclase 9)
- ADSL (adenylosuccinate lyase)
- AFF1 (ALF transcription elongation factor 1)
- AK2 (adenylate kinase 2)
- AP2B1 (adaptor related protein complex 2 subunit beta 1)
- ATXN10 (ataxin 10)
- BBIP1 (BBSome interacting protein 1)
- BTG1 (BTG anti-proliferation factor 1)
- CA5BP1 (carbonic anhydrase 5B pseudogene 1)
- CAD (carbamoyl-phosphate synthetase 2, aspartate transcarbamylase, and dihydroorotase)
- CCDC91 (coiled-coil domain containing 91)
- CCNB1 (cyclin B1)
- CD55 (CD55 molecule (Cromer blood group))
- CDK17 (cyclin dependent kinase 17)
- CFAP298 (cilia and flagella associated protein 298)
- CHERP (calcium homeostasis endoplasmic reticulum protein)
- CNOT3 (CCR4-NOT transcription complex subunit 3)
- CNOT8 (CCR4-NOT transcription complex subunit 8)
- COCH (cochlin)
- CPNE6 (copine 6)
- CPSF7 (cleavage and polyadenylation specific factor 7)
- DBH (dopamine beta-hydroxylase)
- DOCK6 (dedicator of cytokinesis 6)
- DPT (dermatopontin)
- DYNC1LI2 (dynein cytoplasmic 1 light intermediate chain 2)
- EID1 (EP300 interacting inhibitor of differentiation 1)
- FKBP1A (FKBP prolyl isomerase 1A)
- GATD3 (glutamine amidotransferase class 1 domain containing 3)
- GNG5 (G protein subunit gamma 5)
- GNRHR (gonadotropin releasing hormone receptor)
- IFI44L (interferon induced protein 44 like)
- IGF2R (insulin like growth factor 2 receptor)
- IGFALS (insulin like growth factor binding protein acid labile subunit)
- INF2 (inverted formin 2)
- ING1 (inhibitor of growth family member 1)
- KAT7 (lysine acetyltransferase 7)
- KHDRBS3 (KH RNA binding domain containing, signal transduction associated 3)
- KIRREL1 (kirre like nephrin family adhesion molecule 1)
- LHFPL6 (LHFPL tetraspan subfamily member 6)
- LRCH1 (leucine rich repeats and calponin homology domain containing 1)
- LRPAP1 (LDL receptor related protein associated protein 1)
- MAN2B1 (mannosidase alpha class 2B member 1)
- NEU2 (neuraminidase 2)
- NFIB (nuclear factor I B)
- NOP14-AS1 (NOP14 antisense RNA 1)
- NOS2 (nitric oxide synthase 2)
- NOTCH2 (notch receptor 2)
- NR3C1 (nuclear receptor subfamily 3 group C member 1)
- NR3C2 (nuclear receptor subfamily 3 group C member 2)
- OR10J1 (olfactory receptor family 10 subfamily J member 1)
- PHC1 (polyhomeotic homolog 1)
- PLSCR1 (phospholipid scramblase 1)
- PRY (PTPN13 like Y-linked)
- PTMA (prothymosin alpha)
- SBSPON (somatomedin B and thrombospondin type 1 domain containing)
- SHTN1 (shootin 1)
- TAF1D (TATA-box binding protein associated factor, RNA polymerase I subunit D)
- TG (thyroglobulin)
- TGFB2 (transforming growth factor beta 2)
- TMEM132A (transmembrane protein 132A)
- XPO6 (exportin 6)
- ZNF443 (zinc finger protein 443)
- ZNF512B (zinc finger protein 512B)
- ZNF783 (zinc finger protein 783)
- ZNF787 (zinc finger protein 787)
- ZNF79 (zinc finger protein 79)
- ZNF821 (zinc finger protein 821)
- ZNF83 (zinc finger protein 83)
- ZNHIT2 (zinc finger HIT-type containing 2)
- ZNHIT3 (zinc finger HIT-type containing 3)
- ZNHIT6 (zinc finger HIT-type containing 6)
- ZSCAN12 (zinc finger and SCAN domain containing 12)
- ZSCAN2 (zinc finger and SCAN domain containing 2)
- ZSCAN5A (zinc finger and SCAN domain containing 5A)

Down-regulated or lower (129):
- ABCA2 (ATP binding cassette subfamily A member 2)
- ABCA3 (ATP binding cassette subfamily A member 3)
- ABCF1 (ATP binding cassette subfamily F member 1)
- ABLIM1 (actin binding LIM protein 1)
- ACTB (actin beta)
- ACTL7A (actin like 7A)
- ADCY1 (adenylate cyclase 1)
- ADCY10 (adenylate cyclase 10)
- ADRB2 (adrenoceptor beta 2)
- AGRP (agouti related neuropeptide)
- AKAP13 (A-kinase anchoring protein 13)
- AKT3 (AKT serine/threonine kinase 3)
- ALX3 (ALX homeobox 3)
- AMACR (alpha-methylacyl-CoA racemase)
- ANKRD10 (ankyrin repeat domain 10)
- AP3S2 (adaptor related protein complex 3 subunit sigma 2)
- APLP2 (amyloid beta precursor like protein 2)
- ARHGAP25 (Rho GTPase activating protein 25)
- ARHGAP28 (Rho GTPase activating protein 28)
- ARHGAP32 (Rho GTPase activating protein 32)
- ARID4B (AT-rich interaction domain 4B)
- ARID5B (AT-rich interaction domain 5B)
- ARL1 (ARF like GTPase 1)
- ARPC2 (actin related protein 2/3 complex subunit 2)
- ARSD (arylsulfatase D)
- ARSL (arylsulfatase L)
- ASMT (acetylserotonin O-methyltransferase)
- ATP2B3 (ATPase plasma membrane Ca2+ transporting 3)
- ATXN10 (ataxin 10)
- AUH (AU RNA binding methylglutaconyl-CoA hydratase)
- AURKA (aurora kinase A)
- BACH1 (BTB domain and CNC homolog 1)
- BATF (basic leucine zipper ATF-like transcription factor)
- BCL11A (BCL11 transcription factor A)
- BHLHE40 (basic helix-loop-helix family member e40)
- CALM1 (calmodulin 1)
- CAMLG (calcium modulating ligand)
- CASKIN2 (CASK interacting protein 2)
- CASP3 (caspase 3)
- CCDC33 (coiled-coil domain containing 33)
- CCDC40 (coiled-coil domain 40 molecular ruler complex subunit)
- CCND3 (cyclin D3)
- CD4 (CD4 molecule)
- CDC25B (cell division cycle 25B)
- CLP1 (cleavage factor polyribonucleotide kinase subunit 1)
- CLPTM1 (CLPTM1 regulator of GABA type A receptor forward trafficking)
- COPS8 (COP9 signalosome subunit 8)
- COQ8B (coenzyme Q8B)
- CPOX (coproporphyrinogen oxidase)
- CREBBP (CREB binding lysine acetyltransferase)
- CRIM1 (cysteine rich transmembrane BMP regulator 1)
- CTF1 (cardiotrophin 1)
- CYBB (cytochrome b-245 beta chain)
- CYLD (CYLD lysine 63 deubiquitinase)
- CYP27B1 (cytochrome P450 family 27 subfamily B member 1)
- CYP7B1 (cytochrome P450 family 7 subfamily B member 1)
- DAP (death associated protein)
- DCAF8 (DDB1 and CUL4 associated factor 8)
- DCN (decorin)
- DMP1 (dentin matrix acidic phosphoprotein 1)
- DNAH17 (dynein axonemal heavy chain 17)
- DNAJA3 (DnaJ heat shock protein family (Hsp40) member A3)
- DNAJC4 (DnaJ heat shock protein family (Hsp40) member C4)
- DPP6 (dipeptidyl peptidase like 6)
- DSG2 (desmoglein 2)
- DSN1 (DSN1 component of MIS12 kinetochore complex)
- EED (embryonic ectoderm development)
- ELAC2 (elaC ribonuclease Z 2)
- EPO (erythropoietin)
- FDFT1 (farnesyl-diphosphate farnesyltransferase 1)
- FFAR3 (free fatty acid receptor 3)
- FGFR2 (fibroblast growth factor receptor 2)
- FKBP4 (FKBP prolyl isomerase 4)
- FOXA2 (forkhead box A2)
- FTCD (formimidoyltransferase cyclodeaminase)
- GAPDH (glyceraldehyde-3-phosphate dehydrogenase)
- GGA2 (golgi associated, gamma adaptin ear containing, ARF binding protein 2)
- GLYR1 (glyoxylate reductase 1 homolog)
- GNA12 (G protein subunit alpha 12)
- GPHN (gephyrin)
- GUCA1A (guanylate cyclase activator 1A)
- HAND2 (heart and neural crest derivatives expressed 2)
- HLA-C (major histocompatibility complex, class I, C)
- HS3ST1 (heparan sulfate-glucosamine 3-sulfotransferase 1)
- HSPH1 (heat shock protein family H (Hsp110) member 1)
- HTATSF1 (HIV-1 Tat specific factor 1)
- ICAM3 (intercellular adhesion molecule 3)
- INPP1 (inositol polyphosphate-1-phosphatase)
- INVS (inversin)
- IPO9 (importin 9)
- JADE2 (jade family PHD finger 2)
- JMJD6 (jumonji domain containing 6, arginine demethylase and lysine hydroxylase)
- KIF14 (kinesin family member 14)
- KLF9 (KLF transcription factor 9)
- KLHL21 (kelch like family member 21)
- LIPA (lipase A, lysosomal acid type)
- LSM14A (LSM14A mRNA processing body assembly factor)
- MAPKAPK2 (MAPK activated protein kinase 2)
- MELK (maternal embryonic leucine zipper kinase)
- METRN (meteorin, glial cell differentiation regulator)
- NALF2 (NALCN channel auxiliary factor 2)
- NNT (nicotinamide nucleotide transhydrogenase)
- NOSIP (nitric oxide synthase interacting protein)
- NPC1 (NPC intracellular cholesterol transporter 1)
- OGFOD3 (2-oxoglutarate and iron dependent oxygenase domain containing 3)
- OXA1L (OXA1L mitochondrial inner membrane insertase)
- PAXBP1 (PAX3 and PAX7 binding protein 1)
- PFKL (phosphofructokinase, liver type)
- PHGDH (phosphoglycerate dehydrogenase)
- PIP4K2C (phosphatidylinositol-5-phosphate 4-kinase type 2 gamma)
- PPP1CA (protein phosphatase 1 catalytic subunit alpha)
- PRPF4 (pre-mRNA splicing tri-snRNP complex factor PRPF4)
- PSMD2 (proteasome 26S subunit ubiquitin receptor, non-ATPase 2)
- PTK2B (protein tyrosine kinase 2 beta)
- RAB3GAP1 (RAB3 GTPase activating protein catalytic subunit 1)
- RAC2 (Rac family small GTPase 2)
- RAP1GAP (RAP1 GTPase activating protein)
- RHOV (ras homolog family member V)
- RNF34 (ring finger protein 34)
- SESN1 (sestrin 1)
- SH3BP5 (SH3 domain binding protein 5)
- SKIC2 (SKI2 subunit of superkiller complex)
- SOX11 (SRY-box transcription factor 11)
- SQOR (sulfide quinone oxidoreductase)
- STAT5B (signal transducer and activator of transcription 5B)
- TIMM9 (translocase of inner mitochondrial membrane 9)
- TMCO1 (transmembrane and coiled-coil domains 1)
- USP14 (ubiquitin specific peptidase 14)
- ZNF586 (zinc finger protein 586)
